Top OPC-specific Genes In Humans And Mice PMID29892006
Mus musculus, Enrichr library HDSigDB Mouse 2021

Study: PMID:29892006
Set type: gene signatures collected for Huntington's disease research
Resource: https://www.hdinhd.org/

Genes (938):
Aurka, Gkap1, Csmd3, Cask, Iqcj, Fip1l1, Cmbl, Rcn1, Cdh22, Mtrf1, Dcc, Kif20b, Six4, Col20a1, Tcfl5, Ezh2, Neil3, Agap1, Pou4f3, Cimap1d, Dcaf12l1, Krt83, Pdss2, Msantd2, Fgf11,
Sdr42e1, Enpp1, Pold1, Med18, Mapk7, Plppr5, Rbm11, Pcyox1l, Tacc2, Rad54l, Serinc5, Abhd12b, Vstm2b, Grhl2, Prss41, Actc1, Kif15, Mrgpre, Tacc3, Cdr2l, Fubp3, S100a1, Aurkc, Plxnb3, Cttnbp2,
Fanca, Insc, Lims2, Cp, Cux2, Anks1b, C1ql2, Vwa2, Pm20d2, Megf11, Ncapd2, Cercam, Cavin4, Wdfy1, Ube2e3, Alx3, Lgals2, Etv5, Pcca, Ppp3r2, Nf1, Ampd3, Smarcd1, Ascl1, Tmem132e,
Snx1, Brip1, Col15a1, Popdc1, Rmdn3, Sass6, Mkln1, Arhgap12, Rnaseh2b, Cop1, Xpot, Slc27a6, Fam180a, Dhrs13, Fpgt, Slc4a1, Mcm5, Otos, Zfp41, Golph3, Musk, Pih1d2, Cdh19, Trip13, Ncmap,
Prss50, Marchf1, Hdhd2, Olfm2, Gsx1, Cys1, Noa1, Smc3, Crtac1, Scml2, Cspg4, Gng8, Ss18, Kcnd2, Clspn, Ddx43, Scara5, Sptlc1, Cmtr2, Acap3, Sox5, Rnf144a, Sox8, Serpind1, Pou3f1,
Mb21d2, Kbtbd13, Prkg2, Mybl1, Afap1, Mplkipl1, Itgav, Cobl, Asf1b, Cyb5r4, Abhd17b, Fer1l5, Mex3c, Ift70a2, Bace1, Robo1, Septin8, Chadl, Clec3b, Rbpjl, Gpr155, Lamc3, Aggf1, Fgf20, Rtl4,
Calcrl, Extl1, Poglut1, Col1a1, Krt86, Cdk1, Aamdc, Smtnl2, Gopc, Ido2, Lrrtm3, Mogat1, Caprin2, Ssr1, Crkl, Serinc2, Klrk1, Tmem121, Pmel, Bub1, Dmrta1, Cep128, Nr2e3, Myrf, Tmem64,
Slc41a2, Gucy2c, Zc4h2, Elovl6, Timcc, Map3k1, Bmp8a, Gpr17, Pigh, Efcab9, Kcnmb3, Ppp1r14bl, Matn2, Tmem196, Arhgef39, Ticrr, Ubxn2b, Kcna6, Kif13a, Cdc20, Gtf2h1, Pus7l, Pnlip, Efcab11, Il1rapl1,
Spats2l, Mcm3, Uhrf2, Pon1, Exosc9, Wdhd1, Rnf139, Klhl7, Rbbp9, Melk, Cdc25c, Nasp, Wdr25, Fbn2, Gpr82, Pid1, Fbxo7, Cd302, Alkbh1, Pcdha9, Tmem198b, Rrm1, Med25, Phactr3, Ppp1r26,
Pcdh17, Rprm, Chst15, Kif22, Pdzrn4, Ikbip, Cdkn2c, Rdx, Sucnr1, Traip, Sema3d, Scfd2, Tafa1, Pcolce, Dleu7, Cpz, Ccdc14, B9d1, Tbc1d32, Fa2h, Arsi, Tmem132b, Lingo3, Tafa4, Lrrc4c,
Tmem236, Chaf1b, Tmem33, Emb, Trim24, Mtss2, Cdo1, Tspan2, Epn2, Creb5, Tmem132c, Rgs9, Mmp3, Znhit6, Ccdc50, Vxn, Fbxw10, Pllp, Itih2, Tspan3, Grik5, Sstr1, Chst11, Fads6, Mpped2,
Lrrtm4, Gpt2, Hsd17b13, Dnah11, Hsph1, Tspan6, Slc22a3, Sack1d, Fchsd2, S100a4, Cmtm4, Pter, Gypa, Kl, Calhm5, Bora, Ptpdc1, Cep55, Slc6a13, Enpp2, S100b, Vcan, Kpna2, Klrc1, Ebf4,
Ankrd6, Fancl, Zcchc24, Slitrk6, Adamtsl3, Dnah14, Rbmxl1, Slc25a29, Tmem132d, Mob4, Sppl2b, Tsga13, Kbtbd12, Golt1b, Exo5, Zcchc3, Nova1, Agfg1, Zswim5, Zcwpw1, Ercc8, Cpxm1, Slc25a15, Nifk, Tmem255a,
Nlgn1, Nuf2, Hmbox1, Lbp, Marveld3, Sdc3, Slc25a30, Spc25, Sema3e, Hjurp, Katnb1, B4galnt3, Wipf1, Apol6, Chtop, Ube2c, Jam3, Lrp2bp, Taf9b, Rab3ip, Kcnk2, Slc3a1, Kank1, Etfdh, Ska3,
Thumpd2, Slc22a6, Sh3d19, B3galt6, Phf6, Sulf1, Slc5a8, Fam89a, Pcdhgb1, Kif18b, Galnt3, Gria3, Golga7, Ppp1r21, Slitrk3, Lad1, Kat2b, Skp2, Dph5, Lrrc57, Mc5r, Pogk, Tcf3, Kif20a, Rab10,
Nphp1, Shisa8, Trim62, Tpx2, Dpyd, Kcnd3, Col9a2, Tmem179, Ldlrad2, Ntng1, Dusp9, Sez6l, Prr11, Nup43, Ephb3, Matn1, Col9a3, Mmp16, Ibsp, Pcdhgc3, Panx1, Sema5a, Ect2, Creb3l3, Postn,
Cdca3, Podn, Ror2, Spata16, Glis2, Shc4, Srr, Prr36, Derl3, Snx22, Myt1, Bub1b, Lima1, Mcm7, Atad5, Smoc1, Minar2, Nemp2, Ncapg, Shisal1, Neu4, Tdg, Tmem231, Ercc4, Shc2,
Dlgap5, Foxm1, Sorcs1, Oprl1, Ska1, Arhgap33, Ankfn1, Wdr62, Prokr1, Npat, Grik4, Aoc2, Lhfpl3, Nt5e, Saal1, Rcor2, Prim1, Ccna2, Lsm1, Plxna3, Nkx2-2, Cdca8, Samd10, Cenpf, Pmp2,
Itgb8, Fbln7, Pabpc5, Nav1, Sec23b, Kcnh8, Adora1, Pars2, Bfsp2, Usp44, Msh6, Tmeff1, Tm7sf3, Vipr2, Gpr137c, Xpo7, Has2, Ninj2, Dna2, Tedc1, Phf19, Cftr, G2e3, Catsperd, Armh4,
Cpne3, Gjb1, Brinp3, Mroh2b, Adam12, Slc7a3, Stim2, Prtg, Emid1, Mtmr10, Cacng7, Rad18, Psme3ip1, Ckap2, Plaat1, Sh3bp4, Col1a2, Slc6a3, Dll1, Ercc6l2, Mmp10, Lpar3, Il13ra2, Aurkb, Gjc3,
Pcm1, Nup107, Pcdh9, Mmp15, Unc119b, Cenps, Cyp7a1, Pclaf, Rab31, Mael, B3gnt5, Nxph1, Pram1, Hsd17b4, Pcdhga5, Ormdl1, Lpo, Adam25, Myrfl, Nrg2, Scrg1, Rimbp3, Ado, Ankar, Olig2,
Mtrex, Ncald, Exo1, Tmeff2, Blm, Bcat1, Racgap1, Lnx1, Klc3, Lyplal1, Mir130a, Cenpi, Fdxr, Fam111a, Hells, Ddx4, Fam114a1, Sox6, Ankrd28, Krt1, Rbmx, Havcr1, Sapcd2, Kcnip3, Cdh24,
Ppp1r9a, Ankub1, E2f8, Foxn2, Klhl10, Gm2a, Cfap20, Dusp15, Tmpo, Rnf43, Pimreg, Tdrd7, Gtf3c6, Pdgfrl, Trim7, Ptcd2, Extl2, Pcdh15, Kbtbd2, Birc5, Pcdha11, Vsx2, Galnt13, Cspg5, Tram1l1,
Muc19, Shcbp1, Rev3l, Tnpo1, Mtch2, Mc4r, Col11a1, Grid2, Pstpip2, Krt81, Tada1, Rtkn2, Gal3st1, Kifc5b, Hcar1, Spcs2, Haghl, Masp1, Pirt, Ehd3, Gria4, Ccdc134, Zik1, Alg11, Dll3,
Kif18a, Bmp7, Pdgfra, Slc1a1, Mroh9, Slc4a1ap, Eldr, Shd, Papss1, Lgr5, Rs1, Zbtb39, Prim2, Lrrc19, Gar1, Arid4b, Tnr, Kif2c, Gab3, Sulf2, Prc1, Pxylp1, Rtkn, Tmem63b, Dnph1,
Slc9a7, Kif14, Slc2a12, Itga9, Afap1l2, Plk1, Aard, Mns1, Mpzl2, Adam1b, Mcm6, Qpct, Pank3, Dmrtc1a, Tmem100, Atpsckmt, Rmnd1, Nfya, Chrna4, Pno1, Lrfn2, Chst5, Cipc, Slc35f1, Sox3,
C1ql3, Kif11, Msc, Olig1, Rad52, Gfra1, Ints10, Ston1, Rnf17, Degs1l, Dpt, Ybey, Rin1, Rad51, Txndc16, Abcg1, Ndc80, Csmd2, Nars2, Ska2, Cenpe, Sgcz, Rmi2, Evi5l, Fzd9,
Arhgef10, Pcmtd2, C1ql1, Zdhhc12, Adam9, Cblif, B3gnt7, Slitrk1, Lama1, Inhbc, Zbtb33, Apex2, Dcaf12l2, Ppp2r3c, Podxl2, Cenpv, Clgn, Col11a2, Cdh13, Cdca2, Grik3, Adam5, Wnt6, Ccnb1, Adamts5,
Tshz3, Zdhhc2, Zbtb26, Ugdh, Spc24, Saa2, Agbl1, Tafa5, Mmgt1, Cdk4, Galr1, Bcas1, Ryk, Cep41, Rap1gap2, Etv1, Creb3l1, Il5ra, Barx2, Phldb1, Rep15, Aspm, Asb1, Slc24a4, Ppp2r2a,
Cenpk, Xkr6, Adam18, Cdc6, mt-Ty, Sertad3, Ckap2l, Erbb3, Sowaha, Pcdha10, Spata45, C1qtnf7, Fignl1, Irx1, Inka2, Cyb5r2, Fbxo5, Ncbp1, Gins2, Lrrn3, Cacng4, Mmp17, Ntn1, Rspry1, Knstrn,
Kcnj16, Lmnb1, Pp2d1, Wnk3, Otub2, Lrrc4b, Traf4, Cpa4, Snapc2, Mmp13, Stil, Ptpn21, Lrrtm2, Rrp15, Tnfrsf11b, Ncam2, Lmo1, Mki67, Tspo2, C1qtnf6, Tpst1, Gucy2f, Mfsd8, Inava, Mis18bp1,
Snrpa1, Kif23, Bcl2l13, Ankrd11, Cntn1, Usp24, Srpx2, Ucn, Snx27, Arhgap24, Wnt10a, A1cf, Pcolce2, Lrrn1, Zmat3, Boll, Il1rap, Cldn14, Per2, Efna2, Frmd7, Uhrf1, Uts2, Xkr5, Ppa2,
Csmd1, Odad4, Sox10, Tmem163, Coil, Otogl, Slpi, Fig4, Spta1, Txndc12, Rmdn2, Rhcg, Atp10b, Ccnf, Samd14, Gip, Hibadh, Fbxo3, Raf1, Mybl2, Caskin2, Spsb4, Cpap, Hip1r, Ttk,
Sntg1, Ccdc178, Hr, Abtb2, Polq, Shprh, Lrrcc1, Xylt1, Ccnb2, Ano2, Susd5, Tgfa, Tnnt2, Phlpp2, Nlgn2, Rgs13, Rasa3, Mcmbp, Plekhb1, Setdb2, Kiz, S100a3, Plk5, Klk10, Col3a1,
Prm1, Lum, Gab1, Gnat1, Zdhhc23, Dct, Purg, Krt17, Klrc2, C1qtnf2, Fign, C1galt1, Gtse1, Fanci, Nlgn3, Lbh, H2az2, Wdr89, Klhl5, Rhpn1, Cd70, Aldh1a3, Lipn, Dtwd1, Il17d,
Scly, Odad1, Slc17a5, Adam1a, Nmrk1, Coa6, Pbk, Arl2bp, Gpsm2, Slc35g1, Stk32a, Dnajb11, Wscd1, Rlbp1, Scel, Luzp2, Pomt1, Esrrb, Tmem255b, Hmmr, Ccl11, Pola1, Zeb1, Fam3c, Gsx2,
Tnfaip6, Tmem131l, Col26a1, Ptprz1, Lrrc4, Lrrd1, Phlda1, Mcm10, Cacfd1, Zfp37, Troap, Dpp6, Dscam, Smc2, Nmnat2, Ermp1, Ube3b, Adgb, Top2a, Plpp4, Ifit2, Acan, Zfhx4, Grxcr2, Slc9d1,
Snx25, Matn4, Brinp1, Gucy1b2, Shld2, Best3, Prkcq, Abca6, Tph1, Rrm2, Krt2, B3gat2, Lrrc8d
